Organism: Homo sapiens
Source: Enrichr library LINCS L1000 Chem Pert
Set type: genes differentially expressed after treatment with a drug or compound
Resource: https://clue.io/

Up-regulated or higher (81):
COX7B FMO5 FERMT2 GNAI3 HNRNPH2 DDX52 CXCR4 LOC100507009 ITGB4 UGDH CTNNAL1 NR2E3 PLEKHH3 ABHD2 BMP1 HESX1 IMPG1 CRY2 KCNJ5 NPEPL1 CACNA1G LAMB4 PTMA CALM1 POU3F2
APLNR EPB41L1 ANAPC5 HOXD11 CREB3L1 IQSEC3 ATG9A CD86 ECPAS ETAA1 CLPTM1 BMAL1 MYCBP2 CRYGB CEND1 DPT DMTN PRR14 ESYT1 DHRS12 SLC25A4 ZWINT NPHP4 ITFG2 DDX27
NFIB REEP4 NTRK2 ALOX5AP C6orf62 KCNK5 CRYGC JMJD7 ABI2 DYNLT3 ASRGL1 IGFBP2 PTPN13 TM4SF1 KAZN IGHM CALY COMT FBXO7 AGL PPID ALDOB GAL CDKL3 PRLR
SYNRG COX7A2 IGFBP1 DMAC2 HSPG2 CAPRIN1

Down-regulated or lower (88):
ACTL8, ACYP2, ADAP2, ADSL, AKR1B1, ANKRD36BP2, APBB2, ARHGAP25, ARHGAP35, ARID5B, ATP5PF, BCAT1, BCR, C11orf71, C1orf54, C2, CACNB1, CACNG4, CACNG5, CAPN10, CARMIL1, CCDC25, CCDC59, CEACAM5, CENPS,
CEP131, CEP83, CHD7, CHD8, CIB2, COL8A1, CTBP2, CXCR3, CYP2A7, DHRS2, DNASE1L3, DPYD, DSCR4, DVL3, EFCAB11, EIF2S2, EPAS1, GP2, HAGH, HHEX, HLA-DMA, HOMER2, IGL, ITPR1, JPT2,
KDM3A, LINC01565, LOXL3, NALF2, OLFML2B, POLR1HASP, PSMC6, PTK2B, PTPN1, PVRIG, QTGAL, RBPMS, REX1BD, RGS2, SIRT5, SMNDC1, TMEM230, TSKU, ZNF783, ZNF79, ZNF821, ZNF83, ZNF839, ZNF84, ZNF862,
ZNF91, ZNF93, ZNHIT1, ZNHIT2, ZNHIT3, ZNHIT6, ZNRF4, ZP2, ZPBP, ZRSR2, ZSCAN12, ZSCAN16, ZYX

Gene set: CPC005 HA1E 6H-y-27632-10.0
